# DHFR2

Organism: Homo sapiens
Source: CM4AI KOLF21J CRISPRi Gene Perturbation Atlas, Harmonizome

Up-regulated genes (304):
AADACL4, AAK1, ABCG4, ABHD18, ABI3, ACADL, ADAM7, ADCY2, AHSG, ALDH1A1, AMBP, ANKS1A, ANLN, AQP4, AQP7, ARSD, ATP10B, ATXN7L3, BAG3, BARX2, BCR, BHLHA9, BIRC6, BLTP1, BRICD5,
BTC, BUB3, C10orf105, C11orf65, C19orf84, C1orf146, C1QL3, C20orf204, C2orf72, C6orf58, C7, CAMK2A, CARD16, CATSPER1, CBLB, CCDC154, CCDC92, CCT5, CD52, CDCA5, CDCA8, CDKAL1, CDR2L, CEMP1, CERCAM,
CES3, CFAP100, CFAP36, CHUK, CIDEA, CILP2, CIMAP2, CLNK, CMTM2, CMTM7, CNTD1, CNTN3, COMMD4, COXFA4L2, CPTP, CRHR1, CRYBA1, CST11, CTAGE9, CTNNA2, CYP19A1, CYP4Z1, DDX24, DDX4, DIO2,
DNAAF19, DNAH2, DNAH8, DNAI1, DNAJC24, DRC1, DRC10, EDN3, EFCAB10, EID3, ELOVL5, EMILIN1, ENTPD2, ETNPPL, EXOC1L, FAM240C, FAM3D, FAM89B, FCMR, FIBIN, FIGLA, FMN2, FMO2, FOXA1, FPR1,
FRAS1, FRG2C, FSHR, FUS, FXYD5, GATA3, GCOM1, GEM, GIPC1, GOSR2, GPI, GPR26, GUCY2F, H2BC1, H3C13, HLA-DOB, HLA-DRB1, IDUA, IFITM1, IL11, IL17D, KAT8, KBTBD2, KCNC3, KCNK13,
KIF12, KLHL1, KLK11, KLK5, KPNA5, LBH, LCN12, LCNL1, LIME1, LIN9, LIPH, LIX1L, LOC107986837, LOC124900192, LOC124903233, LONRF3, LOXHD1, LRG1, LRRC43, LRRC55, MAD2L1BP, MAGIX, MAMSTR, MAN1C1, MAPK15,
MINDY4B, MLLT3, MOSMO, MPL, MS4A1, MS4A2, MUS81, MUSTN1, MXD1, NAA10, NANOS3, NAP1L5, NBPF20, NCOR1, NELL1, NHLH1, NLRP9, NMRK2, NOX3, NPIPA6, NPIPB9, NPPC, NR1I3, NR4A3, NRG4,
NSMCE2, NTF4, NUDT18, NXNL2, OPRK1, OR10A2, OR52K2, OSER1, OVCH2, PAPOLB, PARD3, PCDHGA5, PCDHGB6, PCGF1, PDZD9, PEAR1, PKD1L1, PKP3, PLAAT5, PLB1, PLEKHS1, PLET1, PNOC, POU2F3, PPM1A,
PRH2, PRICKLE4, PROK1, PROX2, PRR29, PRRT4, PRSS55, PSRC1, PTDSS2, PTGER1, PTGER2, RBM42, RFX6, RGPD4, RGS11, RORC, RPS19, RTBDN, S100A2, SAMD11, SAMHD1, SAP130, SAXO4, SCARB1, SCGB1A1,
SEL1L2, SENP5, SH3BGRL2, SHISA8, SHTN1, SIAH3, SIRPG, SIX1, SLC10A5, SLC13A5, SLC16A11, SLC26A3, SLC26A9, SLC35G1, SLC36A3, SLC39A5, SLC6A13, SLC6A6, SLC7A14, SLCO1B1, SOX2, SPACA9, SPATA31G1, SPATA32, SPDEF,
SPIB, SPINK6, SPMIP11, ST3GAL3, ST6GALNAC1, SVOP, SYNDIG1L, SYNE3, TACR2, TBC1D3L, TCEAL2, TCF21, TCL1A, TENT5C, TERB1, TEX101, TFAM, TFIP11, TIGIT, TIPE3, TLCD3A, TMC3, TMEM121, TMEM278, TMEM82,
TMPRSS12, TMTC2, TNFRSF8, TNFSF15, TPPP2, TPX2, TRIM23, TSSC4, TVP23B, UBE2C, UPK1A, USP30, VAV1, WDR64, WNT11, YIPF7, YWHAH, ZAR1, ZFP36, ZIC5, ZMYND10, ZNF233, ZNF414, ZNF562, ZNF580,
ZNF705D, ZNF99, ZNFX1, ZNRF3
